# Norepinephrine (hydrochloride)_HCT15

Organism: Homo sapiens
Source: Harmonizome dataset Tahoe Therapeutics Tahoe 100M Perturbation Atlas
Set type: drug perturbation
Association: gene-drug perturbation associations by differential expression of gene following drug perturbation
Measurement: gene expression by RNA-seq

Norepinephrine (hydrochloride) perturbation in HCT15 cell line (Tahoe Therapeutics)

Increased expression (100):
- GBE1 (1,4-alpha-glucan branching enzyme 1)
- HNRNPA2B1 (heterogeneous nuclear ribonucleoprotein A2/B1)
- IMMP2L (inner mitochondrial membrane peptidase subunit 2)
- AGAP1 (ArfGAP with GTPase domain, ankyrin repeat and PH domain 1)
- APLP2 (amyloid beta precursor like protein 2)
- DSCAM (DS cell adhesion molecule)
- ZSWIM6 (zinc finger SWIM-type containing 6)
- SMYD3 (SET and MYND domain containing 3)
- RRM2 (ribonucleotide reductase regulatory subunit M2)
- PRELID2 (PRELI domain containing 2)
- INTS6 (integrator complex subunit 6)
- ATXN1 (ataxin 1)
- WWOX (WW domain containing oxidoreductase)
- ITGA2 (integrin subunit alpha 2)
- MED13L (mediator complex subunit 13L)
- LDHA (lactate dehydrogenase A)
- FHIT (fragile histidine triad diadenosine triphosphatase)
- HIVEP2 (HIVEP zinc finger 2)
- PATJ (PATJ crumbs cell polarity complex component)
- TPT1 (tumor protein, translationally-controlled 1)
- ZFAND3 (zinc finger AN1-type containing 3)
- MCL1 (MCL1 apoptosis regulator, BCL2 family member)
- UTRN (utrophin)
- SPTAN1 (spectrin alpha, non-erythrocytic 1)
- MYH9 (myosin heavy chain 9)
- USP34 (ubiquitin specific peptidase 34)
- LPP (LIM domain containing preferred translocation partner in lipoma)
- NPM1 (nucleophosmin 1)
- APP (amyloid beta precursor protein)
- GPHN (gephyrin)
- SMAD3 (SMAD family member 3)
- TMTC2 (transmembrane O-mannosyltransferase targeting cadherins 2)
- MACROD2 (mono-ADP ribosylhydrolase 2)
- VCL (vinculin)
- ZNF638 (zinc finger protein 638)
- MAPK8 (mitogen-activated protein kinase 8)
- EIF3A (eukaryotic translation initiation factor 3 subunit A)
- DYNC1H1 (dynein cytoplasmic 1 heavy chain 1)
- KDM4C (lysine demethylase 4C)
- RPL4 (ribosomal protein L4)
- ASPH (aspartate beta-hydroxylase)
- KLF5 (KLF transcription factor 5)
- STAT1 (signal transducer and activator of transcription 1)
- SFPQ (splicing factor proline and glutamine rich)
- WNK1 (WNK lysine deficient protein kinase 1)
- FAF1 (Fas associated factor 1)
- MYO1D (myosin ID)
- CTNNB1 (catenin beta 1)
- PEAK1 (pseudopodium enriched atypical kinase 1)
- MYCBP2 (MYC binding protein 2)
- ZC3HAV1 (zinc finger CCCH-type containing, antiviral 1)
- DIAPH1 (diaphanous related formin 1)
- LRRC23 (leucine rich repeat containing 23)
- CEMIP2 (cell migration inducing hyaluronidase 2)
- ITGA3 (integrin subunit alpha 3)
- DOCK5 (dedicator of cytokinesis 5)
- DDX5 (DEAD-box helicase 5)
- HOMER1 (homer scaffold protein 1)
- LARGE1 (LARGE xylosyl- and glucuronyltransferase 1)
- CTNNA1 (catenin alpha 1)
- SSH2 (slingshot protein phosphatase 2)
- ARIH1 (ariadne RBR E3 ubiquitin protein ligase 1)
- SLC2A3 (solute carrier family 2 member 3)
- PCBP2 (poly(rC) binding protein 2)
- SP100 (SP100 nuclear body protein)
- WWC1 (WW and C2 domain containing 1)
- PPP6R3 (protein phosphatase 6 regulatory subunit 3)
- VMP1 (vacuole membrane protein 1)
- SAMD4A (sterile alpha motif domain containing 4A)
- NEBL (nebulette)
- B2M (beta-2-microglobulin)
- ARB2A (ARB2 cotranscriptional regulator A)
- EXOC6B (exocyst complex component 6B)
- CRYBG3 (crystallin beta-gamma domain containing 3)
- AFDN (afadin, adherens junction formation factor)
- TRAPPC9 (trafficking protein particle complex subunit 9)
- RABGAP1L (RAB GTPase activating protein 1 like)
- ADD1 (adducin 1)
- TJP1 (tight junction protein 1)
- EIF4A2 (eukaryotic translation initiation factor 4A2)
- HNRNPH1 (heterogeneous nuclear ribonucleoprotein H1)
- KRT8 (keratin 8)
- RCOR1 (REST corepressor 1)
- NAP1L1 (nucleosome assembly protein 1 like 1)
- DST (dystonin)
- EIF4G3 (eukaryotic translation initiation factor 4 gamma 3)
- SPTBN1 (spectrin beta, non-erythrocytic 1)
- CALM1 (calmodulin 1)
- STK24 (serine/threonine kinase 24)
- LRBA (LPS responsive beige-like anchor protein)
- RPS12 (ribosomal protein S12)
- BNIP3L (BCL2 interacting protein 3 like)
- SMARCA2 (SWI/SNF related BAF chromatin remodeling complex subunit ATPase 2)
- EIF4G2 (eukaryotic translation initiation factor 4 gamma 2)
- OGA (O-GlcNAcase)
- PARD3 (par-3 family cell polarity regulator)
- CHRM3 (cholinergic receptor muscarinic 3)
- MBNL1 (muscleblind like splicing regulator 1)
- PTK2 (protein tyrosine kinase 2)
- TNRC6B (trinucleotide repeat containing adaptor 6B)

Decreased expression (100):
- PTMA (prothymosin alpha)
- P4HB (prolyl 4-hydroxylase subunit beta)
- HSP90B1 (heat shock protein 90 beta family member 1)
- HSPA5 (heat shock protein family A (Hsp70) member 5)
- NDRG1 (N-myc downstream regulated 1)
- TMSB10 (thymosin beta 10)
- GAPDH (glyceraldehyde-3-phosphate dehydrogenase)
- GOLGA4 (golgin A4)
- ERO1A (endoplasmic reticulum oxidoreductase 1 alpha)
- PDIA3 (protein disulfide isomerase family A member 3)
- PHLDA1 (pleckstrin homology like domain family A member 1)
- PKM (pyruvate kinase M1/2)
- FAT1 (FAT atypical cadherin 1)
- MKI67 (marker of proliferation Ki-67)
- ERRFI1 (ERBB receptor feedback inhibitor 1)
- WASF2 (WASP family member 2)
- RPL35A (ribosomal protein L35a)
- LMAN1 (lectin, mannose binding 1)
- CENPF (centromere protein F)
- FTH1 (ferritin heavy chain 1)
- LCORL (ligand dependent nuclear receptor corepressor like)
- HSP90AB1 (heat shock protein 90 alpha family class B member 1)
- S100A6 (S100 calcium binding protein A6)
- TTC3 (tetratricopeptide repeat domain 3)
- RPS6 (ribosomal protein S6)
- HDLBP (high density lipoprotein binding protein)
- KRT19 (keratin 19)
- ARF4 (ARF GTPase 4)
- RAB1A (RAB1A, member RAS oncogene family)
- TOP2A (DNA topoisomerase II alpha)
- RBPJ (recombination signal binding protein for immunoglobulin kappa J region)
- NFAT5 (nuclear factor of activated T cells 5)
- OSBP (oxysterol binding protein)
- HSPD1 (heat shock protein family D (Hsp60) member 1)
- CNOT2 (CCR4-NOT transcription complex subunit 2)
- LOC112694756 (uncharaterized LOC112694756)
- GFPT1 (glutamine--fructose-6-phosphate transaminase 1)
- PFN1 (profilin 1)
- CANX (calnexin)
- TBC1D4 (TBC1 domain family member 4)
- WDR45B (WD repeat domain 45B)
- SETD5 (SET domain containing 5)
- TAX1BP1 (Tax1 binding protein 1)
- DDX17 (DEAD-box helicase 17)
- SRP54 (signal recognition particle 54)
- GNAS (GNAS complex locus)
- PRDX2 (peroxiredoxin 2)
- ANKRD11 (ankyrin repeat domain 11)
- MGAT5 (alpha-1,6-mannosylglycoprotein 6-beta-N-acetylglucosaminyltransferase)
- TBC1D22A (TBC1 domain family member 22A)
- KRT18 (keratin 18)
- ITGB4 (integrin subunit beta 4)
- RNF43 (ring finger protein 43)
- NUCKS1 (nuclear casein kinase and cyclin dependent kinase substrate 1)
- MLEC (malectin)
- HOOK2 (hook microtubule tethering protein 2)
- MON2 (MON2 regulator of endosome-to-Golgi trafficking)
- EEF2 (eukaryotic translation elongation factor 2)
- RPS19 (ribosomal protein S19)
- HLA-A (major histocompatibility complex, class I, A)
- RPL8 (ribosomal protein L8)
- P4HA1 (prolyl 4-hydroxylase subunit alpha 1)
- DLG1 (discs large MAGUK scaffold protein 1)
- TMF1 (TATA element modulatory factor 1)
- FAM162A (family with sequence similarity 162 member A)
- PRC1 (protein regulator of cytokinesis 1)
- THRAP3 (thyroid hormone receptor associated protein 3)
- RSL1D1 (ribosomal L1 domain containing 1)
- GARS1 (glycyl-tRNA synthetase 1)
- TXNIP (thioredoxin interacting protein)
- ANKHD1 (ankyrin repeat and KH domain containing 1)
- VEGFA (vascular endothelial growth factor A)
- MINDY2 (MINDY lysine 48 deubiquitinase 2)
- SEC24D (SEC24 homolog D, COPII component)
- OLA1 (Obg like ATPase 1)
- IBTK (inhibitor of Bruton tyrosine kinase)
- RAB6A (RAB6A, member RAS oncogene family)
- FTL (ferritin light chain)
- MYOF (myoferlin)
- RPL34 (ribosomal protein L34)
- MBNL2 (muscleblind like splicing regulator 2)
- COPB2 (coat protein complex I subunit beta 2)
- NSD1 (nuclear receptor binding SET domain protein 1)
- EIF2AK1 (eukaryotic translation initiation factor 2 alpha kinase 1)
- SEC24A (SEC24 homolog A, COPII component)
- PDIA6 (protein disulfide isomerase family A member 6)
- DCAF7 (DDB1 and CUL4 associated factor 7)
- NQO1 (NAD(P)H quinone dehydrogenase 1)
- AP3B1 (adaptor related protein complex 3 subunit beta 1)
- BLZF1 (basic leucine zipper nuclear factor 1)
- TPX2 (TPX2 microtubule nucleation factor)
- ARF1 (ARF GTPase 1)
- BAZ2A (bromodomain adjacent to zinc finger domain 2A)
- EGR1 (early growth response 1)
- SPINT2 (serine peptidase inhibitor, Kunitz type 2)
- GOLGA2 (golgin A2)
- NCOR1 (nuclear receptor corepressor 1)
- UBE4B (ubiquitination factor E4B)
- RAD50 (RAD50 double strand break repair protein)
- ENO1 (enolase 1)
